Organism: Homo sapiens
Source: Harmonizome dataset LINCS L1000 CMAP Chemical Perturbation Consensus Signatures
Set type: small molecule perturbation
Association: gene-small molecule associations by differential expression of gene following small molecule perturbation
Measurement: gene expression by L1000 assay

Increased expression (2):
- COQ8A (coenzyme Q8A)
- DFFB (DNA fragmentation factor subunit beta)

Decreased expression (5):
NR2F1, DZIP3, RPS4Y1, CHST7, SIRT3

Gene set: methyl-dopate
